# CPC006 SW480 6H-dl-pdmp-64.0

Organism: Homo sapiens
Source: Enrichr library LINCS L1000 Chem Pert
Set type: genes differentially expressed after treatment with a drug or compound
Resource: https://clue.io/

Up-regulated or higher (57):
- AAGAB (alpha and gamma adaptin binding protein)
- AAK1 (AP2 associated kinase 1)
- ADH5 (alcohol dehydrogenase 5 (class III), chi polypeptide)
- AK2 (adenylate kinase 2)
- ANKRD10 (ankyrin repeat domain 10)
- ANKRD12 (ankyrin repeat domain 12)
- APEH (acylaminoacyl-peptide hydrolase)
- APMAP (adipocyte plasma membrane associated protein)
- ARHGAP28 (Rho GTPase activating protein 28)
- ARID4B (AT-rich interaction domain 4B)
- C11orf71 (chromosome 11 open reading frame 71)
- CA12 (carbonic anhydrase 12)
- CAPN10 (calpain 10)
- CCDC59 (coiled-coil domain containing 59)
- CCL25 (C-C motif chemokine ligand 25)
- CCND2 (cyclin D2)
- CD55 (CD55 molecule (Cromer blood group))
- CD81 (CD81 molecule)
- CDH3 (cadherin 3)
- CLCN7 (Cl-/H+ antiporter 7)
- CLN3 (CLN3 lysosomal/endosomal transmembrane protein, battenin)
- COX7A2 (cytochrome c oxidase subunit 7A2)
- COX7B (cytochrome c oxidase subunit 7B)
- DDX19A (DEAD-box helicase 19A)
- DICER1 (dicer 1, ribonuclease III)
- DNM1L (dynamin 1L)
- DNTTIP2 (deoxynucleotidyltransferase terminal interacting protein 2)
- DSG2 (desmoglein 2)
- EIF4B (eukaryotic translation initiation factor 4B)
- ENTREP3 (endosomal transmembrane epsin interactor 3)
- EP300 (EP300 lysine acetyltransferase)
- ESR1 (estrogen receptor 1)
- FAT1 (FAT atypical cadherin 1)
- FOXC2 (forkhead box C2)
- GAS2 (growth arrest specific 2)
- GOLGB1 (golgin B1)
- GRIK1 (glutamate ionotropic receptor kainate type subunit 1)
- IGF1R (insulin like growth factor 1 receptor)
- ITGA8 (integrin subunit alpha 8)
- KIR2DS2 (killer cell immunoglobulin like receptor, two Ig domains and short cytoplasmic tail 2)
- KLHL9 (kelch like family member 9)
- KRT31 (keratin 31)
- NPAS2 (neuronal PAS domain protein 2)
- NPRL3 (NPR3 like, GATOR1 complex subunit)
- OLFML2B (olfactomedin like 2B)
- PMS2P5 (PMS1 homolog 2, mismatch repair system component pseudogene 5)
- PTK2B (protein tyrosine kinase 2 beta)
- RRP1B (ribosomal RNA processing 1B)
- RTN3 (reticulon 3)
- SOS2 (SOS Ras/Rho guanine nucleotide exchange factor 2)
- STX1A (syntaxin 1A)
- TAF6 (TATA-box binding protein associated factor 6)
- UBE3C (ubiquitin protein ligase E3C)
- XPNPEP2 (X-prolyl aminopeptidase 2)
- ZNF783 (zinc finger protein 783)
- ZNHIT2 (zinc finger HIT-type containing 2)
- ZNHIT6 (zinc finger HIT-type containing 6)

Down-regulated or lower (60):
- ABLIM1 (actin binding LIM protein 1)
- ADA (adenosine deaminase)
- ADCK2 (aarF domain containing kinase 2)
- AGL (amylo-alpha-1,6-glucosidase and 4-alpha-glucanotransferase)
- AIF1 (allograft inflammatory factor 1)
- ALOX5 (arachidonate 5-lipoxygenase)
- ARHGEF4 (Rho guanine nucleotide exchange factor 4)
- ARL6IP4 (ARF like GTPase 6 interacting protein 4)
- ATF5 (activating transcription factor 5)
- ATXN1 (ataxin 1)
- BCLAF1 (BCL2 associated transcription factor 1)
- BZW1 (basic leucine zipper and W2 domains 1)
- CCDC7 (coiled-coil domain containing 7)
- CCNB1 (cyclin B1)
- CD207 (CD207 molecule)
- CDC25B (cell division cycle 25B)
- CHD3 (chromodomain helicase DNA binding protein 3)
- CIRBP (cold inducible RNA binding protein)
- CORIN (corin, serine peptidase)
- CPNE6 (copine 6)
- CYB5B (cytochrome b5 type B)
- DBI (diazepam binding inhibitor, acyl-CoA binding protein)
- DHRS2 (dehydrogenase/reductase 2)
- DKFZP434A062 (uncharacterized LOC26102)
- DSP (desmoplakin)
- DYNLT3 (dynein light chain Tctex-type 3)
- ELK4 (ETS transcription factor ELK4)
- ELOB (elongin B)
- EPB41L1 (erythrocyte membrane protein band 4.1 like 1)
- EPHA3 (EPH receptor A3)
- EPHX2 (epoxide hydrolase 2)
- ERLIN2 (ER lipid raft associated 2)
- EXTL1 (exostosin like glycosyltransferase 1)
- FAM149B1 (family with sequence similarity 149 member B1)
- FBLN1 (fibulin 1)
- GHRHR (growth hormone releasing hormone receptor)
- GMFB (glia maturation factor beta)
- H2BC8 (H2B clustered histone 8)
- HTR3A (5-hydroxytryptamine receptor 3A)
- IGFBP3 (insulin like growth factor binding protein 3)
- ILK (integrin linked kinase)
- ITM2B (integral membrane protein 2B)
- JAG1 (jagged canonical Notch ligand 1)
- KCNB2 (potassium voltage-gated channel subfamily B member 2)
- KCNF1 (potassium voltage-gated channel modifier subfamily F member 1)
- LDAH (lipid droplet associated hydrolase)
- LHCGR (luteinizing hormone/choriogonadotropin receptor)
- MAPKAPK5 (MAPK activated protein kinase 5)
- MECP2 (methyl-CpG binding protein 2)
- MMP2 (matrix metallopeptidase 2)
- MRPS2 (mitochondrial ribosomal protein S2)
- NOSIP (nitric oxide synthase interacting protein)
- NPM1 (nucleophosmin 1)
- PKD1L1-AS1 (PKD1L1 antisense RNA 1)
- PRB1 (proline rich protein BstNI subfamily 1)
- PRPF4 (pre-mRNA splicing tri-snRNP complex factor PRPF4)
- RAB11FIP2 (RAB11 family interacting protein 2)
- RFX5 (regulatory factor X5)
- RIGI (RNA sensor RIG-I)
- TRAM2 (translocation associated membrane protein 2)
